Organism: Homo sapiens
Source: CM4AI KOLF21J CRISPRi Gene Perturbation Atlas, Harmonizome

Up-regulated genes (295):
ABCB11, ABCC3, ABI1, ACER1, ACTG2, ADAMTS9, ADCY4, ADH1A, ADRB2, AKR7L, ALPG, AMIGO1, ANKRD2, ANKRD23, ANPEP, APOD, ARHGDIG, ASB11, ASPA, ATOH7, B3GNT3, BAG2, BAHCC1, BBC3, BEST2,
BGN, BSX, C11orf96, C16orf78, C16orf86, C1orf146, C1orf167, C1QL2, C22orf42, C2CD4B, CACUL1, CALHM2, CBR3, CCDC17, CCDC180, CCDC194, CCDC63, CCDC87, CD177, CDHR2, CELA1, CELF5, CFAP184, CFHR3, CHRDL2,
CHRNA1, CIMIP1, CLC, CLCN1, CLDN22, CLEC4G, CLPSL1, COL5A3, CORT, CPHXL, CREBZF, CSMD3, CST7, CTCFL, CYP2C18, CYTH1, DCHS2, DCST2, DDC, DDTL, DDX4, DDX53, DLK1, DLX3, DNAAF8,
DNAH6, DOCK4, DOK7, DQX1, DRD2, EBF4, EIF5, EMILIN1, ENKUR, EPSTI1, ERAL1, ERFE, ERFL, ERGIC2, ETV2, F2, FAM135B, FBLN7, FBXO25, FCN3, FETUB, FKBP6, FOXJ1, GAB3, GAL3ST2,
GALNT15, GALNT5, GATA3, GCNT1, GDF5, GGT6, GNAT2, GP1BA, GPR151, GPRASP1, GPX4, GRHPR, H2BC21, HCRTR2, HHIPL2, HLA-DMB, HLF, HLTF, HMX2, HOGA1, HRK, IAPP, ICAM5, IER5L, IFIH1,
IL11, IL1R1, IP6K3, ITGA6, ITIH3, IZUMO1, JHY, JUN, KANK2, KCNA3, KCNJ9, KCNV1, KIF19, KMO, KRTAP5-11, LAT, LDLRAD2, LIN37, LRP1, MAP1LC3C, MAP3K14, MAP3K2, MAP3K7CL, MAPK15, MAPK9,
MARCOL, MCC, MEGF8, METTL5, MINDY4B, MIP, MLANA, MMRN2, MRTFB, MST1, MTNR1A, MYCT1, MYO15A, MYO1A, MYORG, MYT1L, NAV3, NDRG1, NDST1, NEK1, NIBAN3, NKX2-5, NKX3-1, NMUR1, NOMO2,
NPFF, NPNT, NRG1, NUP50, OAZ3, OCA2, OIT3, OR6A2, OR6B1, OTOP2, PADI2, PAM, PANX2, PCDH18, PCDHA13, PCDHGB1, PCDHGB7, PDE1B, PDGFA, PDYN, PKDCC, PKP1, PLAT, PLEKHA3, PON3,
PRAP1, PRB4, PRDM2, PRM1, PROK2, PRSS51, PRSS55, PTBP2, PTOV1, QRFP, RAB9B, RASD2, RBM46, RENBP, RGPD2, RGPD5, RGS22, RNASE1, S1PR1, SAPCD1, SCIN, SCNN1D, SDR16C5, SEMA3G, SEPTIN5,
SERPINB8, SERPINE1, SHISAL2A, SLC12A5, SLC25A34, SLC26A1, SLC26A4, SLC46A2, SLC5A1, SMIM47, SNPH, SNX7, SOWAHB, SPDEF, SPDL1, SPEF1, SPN, SPOCD1, SSC5D, STAB1, STK38, STOML3, TACR2, TAS2R46, TATDN3,
TBX10, TBX20, TBXT, TCL1A, TERB1, TFPI, TGM1, TIMD4, TIMM23B, TLR5, TMA7B, TMC3, TMEM191C, TMEM278, TMPRSS13, TMPRSS3, TMPRSS7, TNC, TNNI1, TNXB, TRHR, TRIM73, TSKS, TTLL10, TTPA,
TUBE1, UBIAD1, UNC13C, VASH1, VDAC3, VENTX, VMAC, VPS50, VSTM2B, XRRA1, YIPF4, ZAP70, ZCCHC12, ZCCHC4, ZNF613, ZNF703, ZNF75A, ZNF784, ZPBP, ZPLD1

Silenced gene: GPR150
